# LJP007 HCC515 24H-OTSSP167-0.37

Organism: Homo sapiens
Source: Enrichr library LINCS L1000 Chem Pert
Set type: genes differentially expressed after treatment with a drug or compound
Resource: https://clue.io/

Up-regulated or higher (109):
ADGRF5 FABP4 ZNF331 NFKBIA KLF9 EGFL6 VEGFA BBLN FHL1 MXI1 TM7SF2 GPNMB MFAP5 IRX5 WSB1 COL1A1 RGS5 PFKL CD36 CPA3 ATXN1 NDUFS8 SERPINA1 CYBA PTGER3
CST7 HLA-DQA1 SEL1L3 GUSBP3 LAMP2 C1QTNF3 XYLT1 ADGRL4 DIRAS2 CADM1 MMP3 BMP2 RGS1 TMEM47 PTPRC FCGR1BP HSPB8 TPP1 SCD5 MYCN GOLGA8H EGR1 CAPG KCNE4 CDH6
CTSD TRBC1 ZMYM2 CXCL9 SF1 CLEC11A STC1 TCTN1 TSPAN7 CTSG LOX AMFR ENPEP STC2 PRKCB RHOBTB3 ENPP2 CLU SHANK2 CXCL10 SLC7A8 SMA4 CPD PLVAP SNAI2
ACSL1 ICAM1 CTSC BAD MEIS1 ISG15 STK39 TIMP3 FXYD2 PIGT GATAD1 SH2D1A HOXA10 CXCL13 ERBB4 FOS MXRA7 COL2A1 IFI6 ZNF652 SCARB2 FIBP VWF IRAG2 CRYAB
CRISP3 THY1 CAPN1 ASAH1 CHAC1 EDNRA COXFA4L2 ASPN G0S2

Down-regulated or lower (87):
ACSL3, AKR1B10, ALDH1A1, ATMIN, ATP11B, ATP1B1, BPHL, C1orf116, CCL2, CCNC, CD164, CDC20, CDC42, CDC42EP4, CENPF, CEP57, CLTC, CRYBG1, CYB5R2, DCN, DNAJA1, DUSP4, EIF4G1, FCGBP, GABRP,
GAS1, GPRC5A, GSPT2, HEATR1, HLA-DPA1, HMGB2, HOXB7, HSP90AA1, HSPA8, IGF2BP3, KIF14, KLK5, KRT14, KRT15, KRT17, KRT5, KRT6B, KRT81, LBR, LRIG1, LTF, LY6D, MARCKS, MGP, MSLN,
MYO6, NMI, NT5E, PCNA, PDE4B, PMP22, PNP, PON3, PSMG1, RETREG3, S100A7, SEC63, SEMA3C, SERPINB9, SFN, SLC43A3, SOX4, SPARC, SRSF1, SYNCRIP, TDP2, TFAP2C, TM4SF1, TM9SF3, TOP2A,
TRAPPC3, TSNAX, TSPAN8, TUBB2A, TUBB3, TXNRD1, USO1, VCP, VGLL4, XPO1, ZBTB18, ZNF185
